# MGS1168 Murine Pax3GFP primary myoblast age6wk v age1wk GSE15155

Organism: Mus musculus
Source: Enrichr library SysMyo Muscle Gene Sets
Set type: genes differentially expressed in disease samples or models against controls
Resource: http://sys-myo.rhcloud.com/

Down-regulated or lower (154):
2700099C18Rik, Aard, Actc1, Adamts7, Adamts8, Agtr2, Akap9, Ankle1, Armcx4, Arsj, Asf1b, Aspm, Atad5, Aurkb, BC055324, Bcat1, Brd3, Ccdc134, Ccdc179, Ccna2, Ccnb2, Cdc20, Cdc45, Cdc6, Cdca8,
Cdk1, Cenpa, Cenpe, Cenpi, Cenpp, Chsy1, Chtf18, Cip2a, Clspn, Col26a1, Ctnna2, Dazap1, Dbn1, Ddc, Ddx19a, Dkc1, Dlk1, Dnmt1, E2f7, Ears2, Edc4, Eif4ebp2, Esco2, Espl1, Gas2,
Gjc1, Gm5393, Gpc1, Gpsm1, H2ax, Haspin, Haus4, Hells, Hirip3, Hnrnpl, Igf2, Igf2bp3, Igfbp3, Incenp, Ints1, Iqgap3, Isyna1, Kcne5, Kif11, Kif18b, Kif20a, Kif20b, Knl1, Kntc1, L2hgdh,
Lig1, Lmnb2, Lrrc40, Mcm2, Mcm3, Mcm4, Mcm5, Mcm6, Mcm7, Mest, Mex3b, Mms22l, Mtbp, Mxd3, Myef2, Mymk, Myog, Ncapd2, Ncapd3, Ncapg, Ncaph, Neil3, Nfatc3, Nrk, Nrm,
Nsd2, Nt5dc2, Nup43, Oip5, Pabir2, Pacs2, Palb2, Pclaf, Peg12, Pfas, Phldb2, Pimreg, Plk4, Pms1, Pnma8b, Pole, Polrmt, Ppp1r9a, Prim1, Racgap1, Rad23b, Ralgps2, Rbm24, Rfc3, Rassf4,
Rnaseh2b, Rtl3, Sack1d, Shcbp1, Ska3, Slc24a3, Smarca4, Sox8, Spag5, Spg21, Strn4, Susd5, Syce2, Tacc3, Timm50, Tk1, Tpx2, Ttf2, Ttyh3, Tube1, Unc5a, Vars1, Vcan, Vgll3, Blm,
Wscd1, Xrcc1, Zc3h15, Zwilch

Study: GSE15155
